Set: Cobimetinib_NCI-H661
Species: Homo sapiens
Database: Harmonizome dataset Tahoe Therapeutics Tahoe 100M Perturbation Atlas
Description: Cobimetinib perturbation in NCI-H661 cell line (Tahoe Therapeutics)
Set type: drug perturbation
Association: gene-drug perturbation associations by differential expression of gene following drug perturbation
Measurement: gene expression by RNA-seq

Increased expression (100):
HSP90AA1 HSPD1 HSP90AB1 MKI67 COL5A2 CENPF TOP2A ADGRL2 CDH10 GAPDH PBX3 HNRNPA2B1 RALGAPA1 BMPR2 COL3A1 XPO1 RPS2 ERBB4 FIGN H1-4 RPS6 PGAP1 ADGRV1 NPM1 CEP350
ASPM RPLP0 ANK2 MED13L ADGRG6 PCDH9 CKAP5 LBR RPL7 RUNX1T1 NUCKS1 DSCAM CCDC88A WWOX RPL26 SEMA3C PRKDC RASAL2 ITPR2 VPS72 ANKRD12 PEG10 SCN9A RPS12 PABPC1
CALM2 RPS4X CALCR ECT2 PCLO STAG2 CFL2 G2E3 NCKAP1 CRISPLD1 CENPE RDX ANXA1 TPT1 ENO1 APLP2 PM20D1 EZH2 PRELID2 ELF2 BNIP3 ANLN RPL19 STAT1 TOX
PTGES3 STT3B FOXP2 MED12L ROCK2 DSTN MACROD2 BAZ1A STAT3 CCT5 SGO2 DARS1 RPL23 TPD52 RPLP1 VPS54 NPEPPS DPY19L1 GLO1 MYEF2 METAP2 PROS1 SLC2A3 YES1 SYT1

Decreased expression (100):
TSC22D2, BACH2, NFKBIA, CDH6, HSPA5, HDAC9, MRPS30, VIM, HS3ST5, PHIP, COL11A1, GALNTL6, RERE, FNDC3B, STRN3, HMGA2, ASH1L, IMMP2L, ACBD3, SAMD4A, IARS1, TXNRD1, SHROOM3, PTMA, NXN,
PFN1, RBM39, N4BP2L2, SLC38A2, UBR5, SLIT2, DYRK1A, MRPS6, HS6ST2, TRIO, RLF, SMG1, CALU, ABL2, FBL, PRR16, MAP1B, LATS2, ITGAV, KDM2A, HSPA9, SRRM2, CAMTA1, CHD1, RBMS3,
ATXN2, CCN2, WDR43, MARCKS, KDM5B, KMT2E, FLNB, CDH4, NCOR2, ARID1A, CITED2, BAZ2A, TMSB10, NAA15, SALL4, PPP4R1, NRG1, AGAP1, HCN1, RHEB, SMURF2, ADGRL3, COTL1, IGF2BP2, SEC31A,
JARID2, NIPBL, EIF3H, PPP1R12A, RFPL4B, UBE2H, PRRC2C, POGZ, GPC3, ARID4B, MARCHF6, EMP1, PTPN12, TNRC6B, CCNL1, FAM168A, MAP4, AGO3, USP3, TMEM87A, SBF2, NEBL, NR6A1, LAMC1, DOCK5
